Gene list: Pbx1 Expression mouse GSE22313 sample 2627
Species: Mus musculus
Database: Enrichr library Gene Perturbations from GEO
Study: GSE22313
Set type: genes differentially expressed after knockdown, knockout, mutation or overexpression of the named gene
Resource: http://www.ncbi.nlm.nih.gov/geo/

Up-regulated or higher (307):
1200007C13Rik, 1600014C23Rik, 1700007J24Rik, 1700016D18Rik, 1700018A04Rik, 1700019P21Rik, 1700023G09Rik, 1700027F06Rik, 1700029H14Rik, 1700031F05Rik, 1700067P10Rik, 1700126A01Rik, 2210039B01Rik, 2310015K22Rik, 2310034O05Rik, 2310061G22Rik, 3110056J03Rik, 3110099E03Rik, 4833420L08Rik, 4921513I03Rik, 4930415O11Rik, 4930435F18Rik, 4930444E06Rik, 4930502M04Rik, 4930515G13Rik,
4930519D14Rik, 4930548F15Rik, 4930581F22Rik, 4930590A17Rik, 4930595D18Rik, 4930597L12Rik, 4931412I15Rik, 4933426B08Rik, 4933433N18Rik, 4933434M16Rik, 4933436N17Rik, 5330422M15Rik, 5830453K13Rik, 5830487K18Rik, 6230400D17Rik, 9030409K20Rik, 9130214F15Rik, 9130231A04Rik, 9330161A08RIK, 9430085L16Rik, 9530001P21Rik, 9530003O04Rik, 9530056K15Rik, A030003K21Rik, A030012G06Rik,
A1cf, A230051N06Rik, AA517631, AA986715, Abca16, Acot1, Adam18, Adam21, Adam6a, Agxt2, AI256396, AI429214, Ankrd2, Aoc1, Aox3, Apoc3, Arhgef16, Arl14, Astn2, Atp6v1e2, AU020147, AU024605, AW557046, B130019D13Rik, B230354O11Rik,
Bbc3, BC003883, BC030343, BC059050, Becn2, Brsk1, C030034E14Rik, C230007H23Rik, C230079E05Rik, C77583, Cacna1c, Cacna2d3, Cacnb2, Cacng3, Cacng4, Calcr, Camkv, Cd177, Cd70, Cdh9, Celf3, Clec18a, Ccr4, Col6a1, Col8a2,
Cpeb1, Cplx4, Cryaa, Cst12, Cth, Cyp11b2, Cyp2b19, Cyp2j11, Cyp2j9, D10ERTD584E, D10Wsu159e, D13Ertd297e, D2Ertd397e, D3Ertd711e, D4Ertd335e, D530017H19Rik, Defb9, Dgkk, Hrh2, Dino, Dpy19l2, Dusp14, Dync1i1, Eras, F9,
Fam222a, Fam3d, Fbln7, Fbxl2, Fbxo31, Fbxw27, Ffar4, Fgf11, Fgfbp1, Foxi1, Fsd1, Fthl17a, G530011O06Rik, Gata5os, Gldc, Glipr1l2, Glra4, Gltd3, Gm10699, Gm10700, Gm13583, Gm15498, Gm15577, Gm17597, Gm19325,
Gm19600, Gm19719, Gm20740, Gm4117, Gm5463, Gm7420, GM9461, Gm9779, Gm9918, Gnat1, Gpr173, Gpr4, Gpx6, Grk1, Grm4, Gsc2, Gucy2g, Gzmc, Hapstr2, Hcn1, Hes7, Hoxa1, Hs3st5, Hsf5, Hspa12b,
Htr2c, Igf2, Igfbp2, Igfbp6, Ighv1-72, Igsf21, Il20ra, Il25, Inhbc, Inhbe, Iqcf4, Iyd, Kcna5, Kif26b, Krt79, Krtap13-1, Krtap17-1, Krtap19-9b, Krtap20-21, Krtap4-16, Lalba, Large1, Ldoc1, Lgalsl2, LOC100040645,
LOC102639375, Ly6f, Lyg1, Mael, Magec2, Mcrip2, Mdfic2, Mir100hg, Mnx1, Msc, Mtrfr, Muc2, Muc5b, Musk, Nap1l2, Ndrg4, Necab2, Ninj2, Nipal2, Nkx3-1, Nmur2, Nscme3l, Ntf5, Nxf3, Otop2,
Pam, Pcsk9, Pde1a, Pde6b, Pik3r6, Plac1, Plekhg4, Poln, Ppp1r1b, Ppp1r1c, Ppy, Pramex1, Prb1b, Prelid3a, Prmt8, Prr32, Prss36, Prss53, Psmb11, Ptf1a, Pwwp2b, Rbm46, Reg3d, Rgn, Rhov,
Rprm, Rps6ka6, Rtl5, Rtn4rl2, Scnn1b, Serpina3m, Serpinb11, Shroom4, Slamf8, Slc10a2, Slc17a7, Slc30a8, Slc35g3, Slc36a1os, Slc39a5, Slc45a1, Slc47a1, Slc6a21, Slc6a5, Slc6a8, Slitrk5, Snx22, Sohlh2, Spdef, Stac,
Stbd1, Syt13, Tex19.1, Tex29, Tex55, Tktl2, Tmem132d, Tmem190, Tmprss11a, Tmprss13, Tox3, Trim43a, Triqk, Tsku, Ttpa, Tyrp1, Vgll2, Vmn1r25, Vmn1r40, Vmn1r47, Vmn1r90, Vsig1, Wbp2nl, Wfdc15b, Xkr4,
Zar1, Zfp580, Zfp811, Zfp82, Zkscan4, Zp1, Zp3

Down-regulated or lower (293):
1110028F11Rik 1600023N17Rik 1700003P14Rik 1700012B09Rik 1700012O15Rik 1700016A09Rik 1700023A20Rik 1700086P04Rik 1700109G14Rik 1810028F09Rik 2410006F04Rik 2410021H03Rik 2600006K01Rik 2810037O22Rik 2900005J15Rik 2900084O13Rik 3732407C23Rik 4921531P14Rik 4930405N21Rik 4930414F18Rik 4930432L08Rik 4930435M08Rik 4930453O03Rik 4930455C13Rik 4930455D15Rik
4930480E11Rik 4930526L06Rik 4930555B11Rik 4930557J02Rik 4930566F21Rik 4930589P08Rik 4931402H11Rik 4933401L05Rik 4933417D19Rik 4933425E08Rik 4933440K10Rik 5430417C01RIK 6720407P12Rik 7530414M10Rik 9130410C08Rik 9630021D06RIK A030001D16Rik A230083N12Rik A330075M08Rik AA416453 AA545190 AA914427 Ablim2 Acsm1 Ahsg
AI429363 AI849538 AK129341 Alox5 Alpk1 Ankrd42 Ankrd66 Anxa11os Atp4b AU014965 AW061096 B130034C11Rik B430316J06Rik B4galt2 B930059L03Rik Bend4 Bex1 C530025M09Rik C77438 C79685 C80425 C80719 C80763 Cabp7 Capn11
Cc2d2b Ccdc81 Ccdc87 Ccl17 Ccl8 Ccn6 Ccna1 Cd14 Cd209a Cd248 Cep72 Ces1c Cfap161 Cfap299 Cfap53 Chit1 Clcnkb Cldn22 Clec4b1 Clstn3 Col11a2 Colec12 Comp Cpxm1 Crygn
Cyp2e1 D12Ertd123e D1Ertd86e D330005C11Rik D430020J02Rik D5Ertd301e D5Wsu148e D730045A05Rik D7Ertd193e D9Ertd12e Defa-rs2 Dio1 Dipk1b Dipk2b Dmrta2 Dok4 Dph1 Drc5 Ecscr Efcab3 Elovl2 Engase Nbl1 Evc2 Fabp2
Fam186a Fbxo16 Fbxo24 Fbxo27 Fcmr Fga Flg Fibcd1 Flt3 Fndc8 Foxd4 Frs3 G6pc2 Gad2 Glb1l3 GM10114 Gm11627 Gm16982 Gm17753 GM19310 Gm19605 GM19651 Gm20383 Gm20555 GM4515
Gm5485 Gm9799 Gm9898 Gm9933 Gpr152 Gpr50 Grhl3 Gsdmcl-ps Guca1a H2-T7 H2al1e Hcar2 Hpd Hsd17b2 Hsd3b7 Hspb1 Ighg Il4i1b Insl5 Irgc Irx6 Islr Klk1b4 Klra19 Krt72
Krt82 Krtap5-4 Lcn5 LOC100048884 LOC100503057 LOC100503215 LOC102638080 LOC493582 LOC497255 Lpo Lrrn4 Lrcol1 Lrrc27 Ly6h Lypd5 Lzts2 Lzts3 Map10 Mapk15 Mas1 Mkrn2os Mlc1 Morn4 Ms4a19 Msgn1
Mtnr1a Mucl1 Myh11 Mylk2 Myot Neurl1b Nherf4 Nlgn3 Nlrp14 Nobox Nol3 Notum Nutm1 Oas1f Odam Oscp1 Osr1 P2ry6 Paqr6 Pate4 Pcdha11 Pdcl2 Pde6c Pdyn Pinlyp
Pla2g4f Plekhd1 Plscr2 Plvap Pm20d2 Ppard Ppef2 Prkag3 Prodh Prp2 Prss30 Ptcra Rab44 Rasd1 Rasgef1c Rasip1 Rasl2-9 Rbmxl2 Reg1 Rnft2 Rxfp1 Saa2 Scgb2b20 Sema3g Sema4g
Serinc2 Sh3tc1 Slc22a17 Slc5a8 Slfn5os Slitrk3 Smco2 Sohlh1 Spata46 Spatc1 Spdye4a Speer5-ps1 Spesp1 Spint1 Srpx Syde1 Taf7l2 Tekt4 Tex11 Tex16 Tex47 Them6 Tlcd3a Tll2 Tmem63c
Trpm8 Ttc22 Ttc34 Uggt2 Unc45b Unc45bos Ushbp1 Wfdc6a Xxylt1 Zbbx Zc3h11d Zfp354b Zfp42 Zfp764l1 Zic2 Zp3r Zscan29 Zswim2
